Gemcitabine_SW 1088
Homo sapiens, Harmonizome dataset Tahoe Therapeutics Tahoe 100M Perturbation Atlas

Gemcitabine perturbation in SW 1088 cell line (Tahoe Therapeutics)

Set type: drug perturbation
Association: gene-drug perturbation associations by differential expression of gene following drug perturbation
Measurement: gene expression by RNA-seq

Increased expression (100):
CADM1 HSP90B1 CALR MYH9 COL6A3 B2M HSPA5 WNT5A THBS1 TGFBI CANX STC2 CYP1B1 ARMC9 HYCC1 TTC3 ARRDC3 SEC31A PDIA3 NR3C1 ENO1 AKAP9 EXT1 CXCL8 PTGS2
CD44 COG6 HIPK2 HNRNPC SRRM2 CRIM1 HSP90AB1 ZCCHC7 GOLGB1 GFPT1 TNIP1 CEMIP2 TBC1D8 STAT1 SLC14A1 COL6A2 KYNU ZSWIM6 SOD2 HSP90AA1 SQSTM1 P4HA1 BHLHE40 ECE1 STC1
HNRNPA2B1 NFE2L2 FAM107B PDXDC1 ITGB1 AHRR JARID2 RAB1A HNRNPA1 EEF2 PDIA6 PTGES2 DSTN CD109 SEC23A YWHAZ UBR4 TPM3 UBE3C VMP1 DSCAM G3BP2 MYLK TIMP3 ZNF608
EEF1A1 CTNNA1 APLP2 ANKHD1 CAB39 ANO6 EREG FTH1 PGM3 PKM ITGA2 TIPARP PCBP2 PPP1R15A SLC7A11 ADM ADAM10 VEGFA BDP1 SND1 TFPI2 YWHAG YIPF5 MEF2A SLC4A7

Decreased expression (100):
- TMSB10 (thymosin beta 10)
- FN1 (fibronectin 1)
- TFPI (tissue factor pathway inhibitor)
- COL1A2 (collagen type I alpha 2 chain)
- MT1X (metallothionein 1X)
- PTMA (prothymosin alpha)
- VIM (vimentin)
- MT2A (metallothionein 2A)
- IGFBP3 (insulin like growth factor binding protein 3)
- LOX (lysyl oxidase)
- COL1A1 (collagen type I alpha 1 chain)
- KCNMA1 (potassium calcium-activated channel subfamily M alpha 1)
- SPARC (secreted protein acidic and cysteine rich)
- DCBLD2 (discoidin, CUB and LCCL domain containing 2)
- PRELID2 (PRELI domain containing 2)
- VCL (vinculin)
- ZMYND8 (zinc finger MYND-type containing 8)
- RTN4 (reticulon 4)
- PTPN12 (protein tyrosine phosphatase non-receptor type 12)
- GAPDH (glyceraldehyde-3-phosphate dehydrogenase)
- HLA-B (major histocompatibility complex, class I, B)
- ERRFI1 (ERBB receptor feedback inhibitor 1)
- CALD1 (caldesmon 1)
- PRSS23 (serine protease 23)
- H3-3B (H3.3 histone B)
- NAV1 (neuron navigator 1)
- RPL11 (ribosomal protein L11)
- SDK1 (sidekick cell adhesion molecule 1)
- HMGA2 (high mobility group AT-hook 2)
- PLOD2 (procollagen-lysine,2-oxoglutarate 5-dioxygenase 2)
- PDE4D (phosphodiesterase 4D)
- EPS8 (EGFR pathway substrate 8, signaling adaptor)
- NAMPT (nicotinamide phosphoribosyltransferase)
- AUTS2 (activator of transcription and developmental regulator AUTS2)
- CAV1 (caveolin 1)
- P4HA2 (prolyl 4-hydroxylase subunit alpha 2)
- AKAP12 (A-kinase anchoring protein 12)
- MSI2 (musashi RNA binding protein 2)
- ERO1A (endoplasmic reticulum oxidoreductase 1 alpha)
- PAN3 (poly(A) specific ribonuclease subunit PAN3)
- TPM1 (tropomyosin 1)
- SPRED2 (sprouty related EVH1 domain containing 2)
- AVL9 (AVL9 cell migration associated)
- SCD (stearoyl-CoA desaturase)
- COL5A1 (collagen type V alpha 1 chain)
- MARCKS (myristoylated alanine rich protein kinase C substrate)
- PRKCA (protein kinase C alpha)
- HIF1A (hypoxia inducible factor 1 subunit alpha)
- ACTG1 (actin gamma 1)
- TNNC1 (troponin C1, slow skeletal and cardiac type)
- HLA-C (major histocompatibility complex, class I, C)
- WDR45B (WD repeat domain 45B)
- TRIO (trio Rho guanine nucleotide exchange factor)
- ANKRD28 (ankyrin repeat domain 28)
- RBMS3 (RNA binding motif single stranded interacting protein 3)
- COL5A2 (collagen type V alpha 2 chain)
- ASPH (aspartate beta-hydroxylase)
- EPAS1 (endothelial PAS domain protein 1)
- PDE10A (phosphodiesterase 10A)
- PFN1 (profilin 1)
- RAI1 (retinoic acid induced 1)
- EGR1 (early growth response 1)
- GRB10 (growth factor receptor bound protein 10)
- KDM7A (lysine demethylase 7A)
- RBMS1 (RNA binding motif single stranded interacting protein 1)
- SERPINE2 (serpin family E member 2)
- ABCA1 (ATP binding cassette subfamily A member 1)
- AKAP13 (A-kinase anchoring protein 13)
- ZEB2 (zinc finger E-box binding homeobox 2)
- ELL2 (elongation factor for RNA polymerase II 2)
- GBE1 (1,4-alpha-glucan branching enzyme 1)
- ETV6 (ETS variant transcription factor 6)
- FAM13A (family with sequence similarity 13 member A)
- GPRC5A (G protein-coupled receptor class C group 5 member A)
- ZC3H15 (zinc finger CCCH-type containing 15)
- WDPCP (WD repeat containing planar cell polarity effector)
- TIMP1 (TIMP metallopeptidase inhibitor 1)
- ARHGEF12 (Rho guanine nucleotide exchange factor 12)
- TMEM165 (transmembrane protein 165)
- RBM6 (RNA binding motif protein 6)
- CENPF (centromere protein F)
- TMEM123 (transmembrane protein 123)
- CCDC88A (coiled-coil and HOOK domain protein 88A)
- CDK6 (cyclin dependent kinase 6)
- OSBPL9 (oxysterol binding protein like 9)
- SEPTIN7 (septin 7)
- FNBP1 (formin binding protein 1)
- MAML2 (mastermind like transcriptional coactivator 2)
- FRMD4A (FERM domain containing 4A)
- GARS1 (glycyl-tRNA synthetase 1)
- NDFIP1 (Nedd4 family interacting protein 1)
- SMURF1 (SMAD specific E3 ubiquitin protein ligase 1)
- NUCKS1 (nuclear casein kinase and cyclin dependent kinase substrate 1)
- SCLT1 (sodium channel and clathrin linker 1)
- ZC3HAV1 (zinc finger CCCH-type containing, antiviral 1)
- IGFBP5 (insulin like growth factor binding protein 5)
- ELF2 (E74 like ETS transcription factor 2)
- ATP1B1 (ATPase Na+/K+ transporting subunit beta 1)
- SEMA3A (semaphorin 3A)
- ADAMTS6 (ADAM metallopeptidase with thrombospondin type 1 motif 6)
